Organism: Homo sapiens
Source: Enrichr library LINCS L1000 Chem Pert
Set type: genes differentially expressed after treatment with a drug or compound
Resource: https://clue.io/

Up-regulated or higher (75):
STXBP1, OSBPL3, JPT1, ALDH2, QKI, ALDOC, HK2, NDNF, HLA-DQB1, SIRT3, CD55, H1-2, PLIN2, SLC25A4, KTN1, EDNRB, ETV5, VNN1, MMP12, TUBB6, NPIPB3, SLC12A2, GSTM3, RALBP1, DUSP10,
H2BC5, SON, SERPINA5, SPON1, XK, H2BC4, TOB1, ATF3, CHI3L1, TMEM45A, CREG1, GMPR, CDC42BPA, NPTX2, SLC1A4, TAX1BP1, CADM1, HSPA4L, DAG1, LUC7L3, ALB, H2AC6, HLA-DQA1, SQSTM1, SEC14L1,
PDPK1, MYBL1, BNIP3L, PTTG1IP, TSPAN8, TSPAN3, PTCH1, EZR, PEG10, NMT2, RRAGD, INPP4B, DNAJC6, CLDN10, CTH, CHD4, CRP, WIPI1, GPM6B, LYPD1, SDC2, MUC5B, COL4A3, H3C10, PKN2

Down-regulated or lower (77):
- CXCL11 (C-X-C motif chemokine ligand 11)
- POSTN (periostin)
- COL3A1 (collagen type III alpha 1 chain)
- TFAP2B (transcription factor AP-2 beta)
- NREP (neuronal regeneration related protein)
- SCD (stearoyl-CoA desaturase)
- HS3ST1 (heparan sulfate-glucosamine 3-sulfotransferase 1)
- IGFBP2 (insulin like growth factor binding protein 2)
- PIP (prolactin induced protein)
- PSMB8 (proteasome 20S subunit beta 8)
- BASP1 (brain abundant membrane attached signal protein 1)
- HMGA2 (high mobility group AT-hook 2)
- MPZL2 (myelin protein zero like 2)
- SORBS3 (sorbin and SH3 domain containing 3)
- CXCL12 (C-X-C motif chemokine ligand 12)
- GBP1 (guanylate binding protein 1)
- ZNF189 (zinc finger protein 189)
- COL6A2 (collagen type VI alpha 2 chain)
- LPAR1 (lysophosphatidic acid receptor 1)
- TRD (T cell receptor delta locus)
- NNT (nicotinamide nucleotide transhydrogenase)
- LOXL1 (lysyl oxidase like 1)
- COL1A2 (collagen type I alpha 2 chain)
- KCNJ15 (potassium inwardly rectifying channel subfamily J member 15)
- CCNE2 (cyclin E2)
- ETS2 (ETS proto-oncogene 2, transcription factor)
- RIN2 (Ras and Rab interactor 2)
- ZNF22 (zinc finger protein 22)
- WNT5A (Wnt family member 5A)
- NIBAN1 (niban apoptosis regulator 1)
- IGF1 (insulin like growth factor 1)
- MAP7 (microtubule associated protein 7)
- CXCL14 (C-X-C motif chemokine ligand 14)
- NMI (N-myc and STAT interactor)
- COL4A2 (collagen type IV alpha 2 chain)
- IGFBP6 (insulin like growth factor binding protein 6)
- SLURP1 (secreted LY6/PLAUR domain containing 1)
- COL5A2 (collagen type V alpha 2 chain)
- TMEM97 (transmembrane protein 97)
- PSMB9 (proteasome 20S subunit beta 9)
- MANSC1 (MANSC domain containing 1)
- MLLT11 (MLLT11 transcription factor 7 cofactor)
- MAOA (monoamine oxidase A)
- ELOVL6 (ELOVL fatty acid elongase 6)
- CREB1 (cAMP responsive element binding protein 1)
- SULF1 (sulfatase 1)
- SOX4 (SRY-box transcription factor 4)
- MFAP2 (microfibril associated protein 2)
- APOL6 (apolipoprotein L6)
- APOD (apolipoprotein D)
- AMACR (alpha-methylacyl-CoA racemase)
- RNASE4 (ribonuclease A family member 4)
- B4GALT5 (beta-1,4-galactosyltransferase 5)
- SNAP25 (synaptosome associated protein 25)
- MARCKS (myristoylated alanine rich protein kinase C substrate)
- COL4A1 (collagen type IV alpha 1 chain)
- MAFB (MAF bZIP transcription factor B)
- CILP (cartilage intermediate layer protein)
- FABP4 (fatty acid binding protein 4)
- FASN (fatty acid synthase)
- SERPINB2 (serpin family B member 2)
- VCAM1 (vascular cell adhesion molecule 1)
- PDZK1 (PDZ domain containing 1)
- TFPI (tissue factor pathway inhibitor)
- TARP (TCR gamma alternate reading frame protein)
- FAS (Fas cell surface death receptor)
- CRYBG1 (crystallin beta-gamma domain containing 1)
- DCK (deoxycytidine kinase)
- SEL1L3 (SEL1L family member 3)
- HADH (hydroxyacyl-CoA dehydrogenase)
- ADGRG1 (adhesion G protein-coupled receptor G1)
- TRIM14 (tripartite motif containing 14)
- INHBA (inhibin subunit beta A)
- SPOCK1 (SPARC (osteonectin), cwcv and kazal like domains proteoglycan 1)
- SOX11 (SRY-box transcription factor 11)
- PLAAT4 (phospholipase A and acyltransferase 4)
- EMP1 (epithelial membrane protein 1)

Gene list: LJP006 HME1 24H-BI-2536-0.12
